Aminosalicylic Acid-2337 mg/kg in CMC-Rat-Liver-1d
Rattus norvegicus, Enrichr library DrugMatrix

Set type: genes differentially expressed in rat or human cells and tissues after a compound
Resource: https://ntp.niehs.nih.gov/drugmatrix/

Up-regulated or higher (304):
Abcc2, Acta2, Actl6a, Acy1, Adprs, Afg3l2, Akr1a1, Akr7a3, Alb, Anxa5, Ap2m1, Apoe, Arf4, Arl2bp, Atad3a, Atp5f1d, Atp5mc2, Bcas2, Btf3, Bud23, Bzw1, C17h6orf62-ps1, C1h11orf58, C1qbp, C4bpb,
Cavin3, Ccdc47, Ccdc86, Ccl2, Ccl6, Ccng1, Cct2, Cd63, Cdc42, Cdh1, Cdipt, Cdv3l1, Cept1, Cfl1, Chchd3, Chordc1, Cisd3, Cltc, Clu, Copa, Cops2, Cops4, Cox5a, Cstb, Ctsl,
Cycs, Cyp2c22, Dazap1, Ddx21, Ddx39a, Dnaja2, Dnajc3, Dnpep, Dohh, Dsp, Dstn, Dus1l, Dusp3, Dynll1, Eef1b2, Eef1g, Eif2s1, Eif2s2, Eif3g, Eif4a1, Eif5, Eif5b-ps1, Emc10, Ephx1, Erlin1,
Etf1, Fam98a, Fbl, Fgb, Fkbp11, Fkbp1a, Fth1, G3bp2, Gar1, Gars1, Gc, Gdi2, Glrx3, Gnai3, Golga7, Gpnmb, Gspt1, Gstm1, Guk1, Hikeshi, Hmgn1, Hnrnpa1, Hnrnpk, Hp, Hspa5,
Hspa8, Hspb8, Hspe1, Ifrd1, Immt, Ipo4, Ipo7, Irak1, Itpa, Jagn1, Jtb, Kdelr2, Klf6, Ldha, Ldhal1, Lgals3, Lsm5, Lsr, Lurap1l, Lyz2, Manba, Mgmt, Mif, Minpp1, Mogs,
Mrfap1, Mrpl17, Mrpl18, Mrpl53, Mrpl9, Mrps7, Mrto4, Myh9, Nap1l4, Nedd8, Nek6, Nfe2l2, Nifk, Nlgn2, Nme2, Nop58, Npm1, Nqo1, Nsun2, Ntmt1, Nxt1, Odc1, Ola1, Orm1, Osbpl9,
Osgin1, P4hb, Pacc1, Parp16, Pcbp1, Pdcd2, Pdcd6ip, Pdia5, Pdlim1, Pdrg1, Pelo, Pfdn5, Pgam1, Pgk1, Phb2, Phlda3, Plac8, Plin3, Plpp2, Plrg1, Pmm2, Pnpt1, Polr2g, Ppp2ca, Ppp2cb,
Prdx1, Prdx2, Prelid1, Prps1, Psma1, Psma4, Psma5, Psma6, Psmb3, Psmb7, Psmc1, Psmc2, Psmc4, Psmd13, Psmd2, Psmd3, Psmd4, Psmd5, Psme2, Pts, Pttg1ip, Pum3, Rab11a, Rab5if, Rack1,
Rad23b, Ran, Rbbp7, Rbis, Rbm8a, Rexo2, RGD1561181, RGD1563521, Rheb, Rnps1, Rpl10, Rpl10a, Rpl12, Rpl21, Rpl23, Rpl29, Rpl32, Rpl39, Rpl6, Rps10, Rps11, Rps15, Rps17, Rps19, Rps20,
Rps3a, Rps5, Rps6, Rps7-ps20, Rps8, Rpsa, Rsl1d1, Rtcb, S100a16, Sdcbp, Sec22b, Selenof, Selenow, Serp1, Serpina10, Serpina3n, Sgta, Shfl, Slc20a1, Slc25a3, Slc2a2, Slc38a3, Slc3a2, Smim7, Smpd1,
Snrpel1, Snw1, Snx3, Sod1, Sod2, Sptbn1, Srm, Srxn1, Ssr2, Sumo3, Tagln2, Tardbp, Tcp1, Tfam, Timm10, Timm13, Timm23, Tm4sf4, Tmed10, Tmed2, Tmed7, Tmed9, Tmem11, Tmem41a, Tnfrsf12a,
Tprg1l, Tpt1, Trir, Tuba1b, Tubb4b, Txn1, Txndc12, Tyrobp, Uba2, Ubl3, Ubqln1, Ugdh, UGT1A6, Usp14, Usp18, Usp3, Vdac2, Vdac3, Vmp1, Wdr12, Wdr77, Wdr83os, Wsb2, Xpo1, Ybx1,
Ybx3, Ywhah, Zc3h15-ps3, Zwint

Down-regulated or lower (296):
Aadac, Aadat, Abat, Abcb11, Abcb6, Abcc6, Abhd14b, Acaa1b, Acaa2, Acadl, Acadm, Acads, Acadvl, Acat1, Acly, Acox1, Acox2, Acsl1, Acsl4, Acss2, Adh1c, Adhfe1, Adi1, Adtrp, Auh,
Agxt2, Ahcy, Akr1c14, Alad, Aldh3a2, Aldh6a1, Amacr, Ang, Apcs, Apoa1, Apoa2, Apoa5, Apoc1, Arhgef19, As3mt, Asgr1, Asgr2, Atp5f1a, Atp5f1c, Atp5mc3, Avpr1a, Azgp1, Baat, Bckdhb, Bkgd,
Bola1, Bsg, C4bpa, C9, Ca3, Ca5a, Cbs, Cd14, Cd302, Cdc50a, Cdo1, Cela1, Ces1c, Cfi, Cideb, Clpx, Cmbl, Comt, Cox7b, Cp, Cpb2, Cpn1, Crot, Csad, Cth,
Ctsf, Cxcl12, Cxxc5, Cyb5a, Cyp1a2, Cyp2a2, Cyp2c11, Cyp2c6, Cyp2e1, Cyp2f4, Cyp3a18, Cyp3a23-3a1, Cyp4f6, Cyp51, Cyp7a1, Dcxr, Ddc, Decr1, Dgat2, Dhrs1, Dhtkd1, Dio1, Dmgdh, Uox, Dpyd,
Dpys, Dram2, Ebp, Echdc2, Echs1, Eci3, Ehhadh, Ei24, Emc3, Enpp3, Ephx2, Etfb, Ethe1, F10, Fabp1, Fabp7, Fads1, Fads2, Fah, Fahd2a, Fasn, Fbp1, Fcgrt, Fcna, Fetub,
Fmo1, Ftcd, G0s2, G6pc1, Gamt, Gbe1, Gchfr, Gckr, Gjb1, Gk, Gls2, Glyatl2, Gnmt, Grhpr, Gsta2, Gsta3, Gstt3, Gucy1b2, Gusb, Haao, Hacl1, Hadh, Hao2, Herpud1, Hibadh,
Hmga2, Hoga1, Hrg, Hsd17b10, Hsd17b2, HSD3B, Isca2, Itih3, Itih4, Ivd, Khk, Pnp, Klkb1, Kmo, Kynu, Lamp2, Lamtor2, Lcat, Lhpp, Lias, Lipc, LOC120101643, Lrp1, Macrod1, Maob,
Map2k5, Marchf6, Mat1a, Mbl1, Mcee, Mgst1, Mpc1, Mpnd, Msmo1, Msrb1, Mst1, Mtarc1, Mtarc2, Mtch2, Ndufb11, Nipsnap1, Nit2, Nme3, Nnt, Nr1h4, Nrbp2, Nrep, Nsdhl, Nt5e, Oaf,
Os9, Otc, Pah, Pbld1, Pcca, Pccb, Pck1, Pdia4, Pemt, Pfkfb1, Pgap6, Pgrmc1, Pigr, Pklr, Plg, Pon1, Pon2, Popdc2, Prdx4, Proc, Prodh1, Prodh2, Prph, Pxmp2, Rab29,
Rarres2, Rbp1, Rcbtb2, Rdh11, Retsat, RGD1564906, RGD1565157, RGD1565889, Rida, Rnase4, Rnf128, Rnls, Sar1b, Sc5d, Scp2, Sdc2, Sdf2l1, Sdf4, Selenbp1, Selenop, Serpina11, Serpina3c, Serpina3m, Serpind1, Serping1,
Sert1, Slc10a1, Slc19a2, Slc22a18, Slc22a7, Slc27a2, Slc37a4, Slc6a13, Slco1a1, Slco2b1, Smim14, Snrnp25, Sparc, Spp2, Srd5a1, St3gal6, Stac3, Stmp1, Stt3b, Sult1a1, SULT1C1, Sult1e1, Sult2a1, Tacr1, Tgoln2,
Tmbim6, Tmem14c, Tmem150a, Tmem176a, Tmem205, Tmem256, Tmem53, Tram1, Tsku, Tst, Ugp2, Ugt2b15, Upb1, Vegfa, Vkorc1, Vtn, Wbp1l, Wfdc2, Yipf1, Zfand6, Zfp36l1
